hycanthone-5691
Homo sapiens, Harmonizome dataset CMAP Signatures of Differentially Expressed Genes for Small Molecules

Set type: small molecule perturbation
Association: gene-small molecule associations by differential expression of gene following small molecule perturbation
Measurement: gene expression by microarray

Increased expression (100):
- ACTA2 (actin alpha 2, smooth muscle)
- AK1 (adenylate kinase 1)
- ANKRA2 (ankyrin repeat family A member 2)
- AP1S1 (adaptor related protein complex 1 subunit sigma 1)
- APOLD1 (apolipoprotein L domain containing 1)
- AQP3 (aquaporin 3 (Gill blood group))
- ATF3 (activating transcription factor 3)
- BBC3 (BCL2 binding component 3)
- BTG2 (BTG anti-proliferation factor 2)
- C1orf54 (chromosome 1 open reading frame 54)
- CABYR (calcium binding tyrosine phosphorylation regulated)
- CAMSAP1 (calmodulin regulated spectrin associated protein 1)
- CCL27 (C-C motif chemokine ligand 27)
- CCNG2 (cyclin G2)
- CDC42EP3 (CDC42 effector protein 3)
- CDKN1A (cyclin dependent kinase inhibitor 1A)
- CDKN1C (cyclin dependent kinase inhibitor 1C)
- CEL (carboxyl ester lipase)
- CEP104 (centrosomal protein 104)
- CHRNA2 (cholinergic receptor nicotinic alpha 2 subunit)
- CSNK2A2 (casein kinase 2 alpha 2)
- CYLD (CYLD lysine 63 deubiquitinase)
- CYP1A1 (cytochrome P450 family 1 subfamily A member 1)
- DPYSL4 (dihydropyrimidinase like 4)
- EPAS1 (endothelial PAS domain protein 1)
- EPHA2 (EPH receptor A2)
- FAM171A1 (family with sequence similarity 171 member A1)
- FAM182B (family with sequence similarity 182 member B)
- FAS (Fas cell surface death receptor)
- FGFR3 (fibroblast growth factor receptor 3)
- FOSL1 (FOS like 1, AP-1 transcription factor subunit)
- FSCN1 (fascin actin-bundling protein 1)
- GADD45A (growth arrest and DNA damage inducible alpha)
- GEM (GTP binding protein overexpressed in skeletal muscle)
- GLS (glutaminase)
- GLS2 (glutaminase 2)
- GNG13 (G protein subunit gamma 13)
- GPR35 (G protein-coupled receptor 35)
- GPR87 (G protein-coupled receptor 87)
- GUK1 (guanylate kinase 1)
- H3-3B (H3.3 histone B)
- HES2 (hes family bHLH transcription factor 2)
- HEXIM1 (HEXIM P-TEFb complex subunit 1)
- HIC2 (HIC ZBTB transcriptional repressor 2)
- IFT27 (intraflagellar transport 27)
- INPP1 (inositol polyphosphate-1-phosphatase)
- IRS2 (insulin receptor substrate 2)
- JAG1 (jagged canonical Notch ligand 1)
- KCNH2 (potassium voltage-gated channel subfamily H member 2)
- LIF (LIF interleukin 6 family cytokine)
- LIMK2 (LIM domain kinase 2)
- MAFB (MAF bZIP transcription factor B)
- MDM2 (MDM2 proto-oncogene)
- MLLT11 (MLLT11 transcription factor 7 cofactor)
- MUC5AC (mucin 5AC, oligomeric mucus/gel-forming)
- N4BP2L1 (NEDD4 binding protein 2 like 1)
- NHLH2 (nescient helix-loop-helix 2)
- NR3C1 (nuclear receptor subfamily 3 group C member 1)
- NR4A2 (nuclear receptor subfamily 4 group A member 2)
- PDE4A (phosphodiesterase 4A)
- PIDD1 (p53-induced death domain protein 1)
- PLCD1 (phospholipase C delta 1)
- PLEKHO2 (pleckstrin homology domain containing O2)
- PMAIP1 (phorbol-12-myristate-13-acetate-induced protein 1)
- PPP3R1 (protein phosphatase 3 regulatory subunit B, alpha)
- PRKAB1 (protein kinase AMP-activated non-catalytic subunit beta 1)
- PTPRO (protein tyrosine phosphatase receptor type O)
- RAI2 (retinoic acid induced 2)
- RALGDS (ral guanine nucleotide dissociation stimulator)
- RCBTB2 (RCC1 and BTB domain containing protein 2)
- RETN (resistin)
- RNF19B (ring finger protein 19B)
- SERPINB5 (serpin family B member 5)
- SERPINB9 (serpin family B member 9)
- SERPINI1 (serpin family I member 1)
- SESN1 (sestrin 1)
- SLAMF7 (SLAM family member 7)
- SLC11A1 (solute carrier family 11 member 1)
- SLC30A1 (solute carrier family 30 member 1)
- SLC30A3 (solute carrier family 30 member 3)
- SLC6A8 (solute carrier family 6 member 8)
- SOCS1 (suppressor of cytokine signaling 1)
- SSX3 (SSX family member 3)
- STK17A (serine/threonine kinase 17a)
- TBX3 (T-box transcription factor 3)
- TEX14 (testis expressed 14, intercellular bridge forming factor)
- TLE2 (TLE family member 2, transcriptional corepressor)
- TMEM144 (transmembrane protein 144)
- TMEM158 (transmembrane protein 158)
- TNFRSF10B (TNF receptor superfamily member 10b)
- TNFSF10 (TNF superfamily member 10)
- TPMT (thiopurine S-methyltransferase)
- WHRN (whirlin)
- ZBTB18 (zinc finger and BTB domain containing 18)
- ZCCHC24 (zinc finger CCHC-type containing 24)
- ZDHHC11 (zDHHC palmitoyltransferase 11)
- ZNF654 (zinc finger protein 654)
- ZNF750 (zinc finger protein 750)
- ZNF767P (zinc finger family member 767, pseudogene)
- ZNF79 (zinc finger protein 79)

Decreased expression (98):
- ACTR8 (actin related protein 8)
- ALS2CL (ALS2 C-terminal like)
- AMDHD2 (amidohydrolase domain containing 2)
- ARHGEF16 (Rho guanine nucleotide exchange factor 16)
- ARNT2 (aryl hydrocarbon receptor nuclear translocator 2)
- BAG2 (BAG cochaperone 2)
- BCL9 (BCL9 transcription coactivator)
- BORA (BORA aurora kinase A activator)
- BPGM (bisphosphoglycerate mutase)
- BRINP3 (BMP/retinoic acid inducible neural specific 3)
- C3orf52 (chromosome 3 open reading frame 52)
- CASP3 (caspase 3)
- CCP110 (centriolar coiled-coil protein 110)
- CCZ1B (CCZ1B vacuolar protein trafficking and biogenesis associated)
- CHMP6 (charged multivesicular body protein 6)
- DEPDC1 (DEP domain containing 1)
- DIP2C (DIP2 acetate--CoA ligase C (putative))
- DLEU1 (deleted in lymphocytic leukemia 1)
- DLEU2 (deleted in lymphocytic leukemia 2)
- EXOSC9 (exosome component 9)
- FAAH (fatty acid amide hydrolase)
- FAM86B1 (family with sequence similarity 86 member B1 (gene/pseudogene))
- FANCL (FA complementation group L)
- FBXO5 (F-box protein 5)
- FILIP1L (filamin A interacting protein 1 like)
- FOXRED2 (FAD dependent oxidoreductase domain containing 2)
- FPGT (fucose-1-phosphate guanylyltransferase)
- GNL3 (G protein nucleolar 3)
- H1-3 (H1.3 linker histone, cluster member)
- H2AC14 (H2A clustered histone 14)
- HJURP (Holliday junction recognition protein)
- HSD17B11 (hydroxysteroid 17-beta dehydrogenase 11)
- HTR1E (5-hydroxytryptamine receptor 1E)
- ICE2 (interactor of little elongation complex ELL subunit 2)
- KIF14 (kinesin family member 14)
- KIF15 (kinesin family member 15)
- LAMA3 (laminin subunit alpha 3)
- LMBR1L (limb development membrane protein 1 like)
- LRRC20 (leucine rich repeat containing 20)
- MANEA (mannosidase endo-alpha)
- MATK (megakaryocyte-associated tyrosine kinase)
- MBD5 (methyl-CpG binding domain protein 5)
- MCM3AP-AS1 (MCM3AP antisense RNA 1)
- MDM4 (MDM4 regulator of p53)
- METTL1 (methyltransferase 1, tRNA methylguanosine)
- MTR (5-methyltetrahydrofolate-homocysteine methyltransferase)
- MYC (MYC proto-oncogene, bHLH transcription factor)
- NAA40 (N-alpha-acetyltransferase 40, NatD catalytic subunit)
- NAP1L2 (nucleosome assembly protein 1 like 2)
- NDC80 (NDC80 kinetochore complex component)
- NEAT1 (nuclear paraspeckle assembly transcript 1)
- NFE2L3 (NFE2 like bZIP transcription factor 3)
- NIPAL2 (NIPA like domain containing 2)
- NXPE3 (neurexophilin and PC-esterase domain family member 3)
- PAGR1 (PAXIP1 associated glutamate rich protein 1)
- PCDHB3 (protocadherin beta 3)
- PLK1 (polo like kinase 1)
- PPAN (peter pan homolog)
- PPP4R3B (protein phosphatase 4 regulatory subunit 3B)
- PUM3 (pumilio RNA binding family member 3)
- PUS7L (pseudouridine synthase 7 like)
- PWP2 (PWP2 small subunit processome component)
- PYCR3 (pyrroline-5-carboxylate reductase 3)
- RAB8B (RAB8B, member RAS oncogene family)
- RFTN1 (raftlin, lipid raft linker 1)
- RNASEL (ribonuclease L)
- RNF2 (ring finger protein 2)
- SIDT1 (SID1 transmembrane family member 1)
- SLC25A12 (solute carrier family 25 member 12)
- SLC29A2 (solute carrier family 29 member 2)
- SMARCAL1 (SNF2 related chromatin remodeling annealing helicase 1)
- SND1-IT1 (SND1 intronic transcript 1)
- SP1 (Sp1 transcription factor)
- SP140L (SP140 like nuclear body protein)
- SUOX (sulfite oxidase)
- TAF1A (TATA-box binding protein associated factor, RNA polymerase I subunit A)
- TAOK1 (TAO kinase 1)
- TCTN2 (tectonic family member 2)
- THNSL1 (threonine synthase like 1)
- TMA16 (translation machinery associated 16 homolog)
- TMEM184C (transmembrane protein 184C)
- TOE1 (target of EGR1, exonuclease)
- TRAF5 (TNF receptor associated factor 5)
- TROAP (trophinin associated protein)
- TSEN2 (tRNA splicing endonuclease subunit 2)
- USP18 (ubiquitin specific peptidase 18)
- USP20 (ubiquitin specific peptidase 20)
- VGF (VGF nerve growth factor inducible)
- XBP1 (X-box binding protein 1)
- ZFP69B (ZFP69 zinc finger protein B)
- ZNF141 (zinc finger protein 141)
- ZNF227 (zinc finger protein 227)
- ZNF248 (zinc finger protein 248)
- ZNF571 (zinc finger protein 571)
- ZNF573 (zinc finger protein 573)
- ZNF692 (zinc finger protein 692)
- ZNF778 (zinc finger protein 778)
- ZNF83 (zinc finger protein 83)
